Organism: Homo sapiens
Source: Enrichr library LINCS L1000 Chem Pert
Set type: genes differentially expressed after treatment with a drug or compound
Resource: https://clue.io/

Up-regulated or higher (34):
RHOB EPS8 UCHL1 OLFML3 ITM2C GPM6B NELL2 DKK1 TBXA2R HBB MAGEA3 CDC42 PTX3 APOBEC3B PLAC8 MAGEA6 SOX2 EPCAM SPP1 EIF5A IRS2 SORL1 CEACAM5 CRYAB CEACAM6
CRIP1 CD24 TSPAN7 CLCA4 SLC2A3 CNN3 KRT19 PLP1 DNAJC12

Down-regulated or lower (17):
TNFRSF10B, GOLGA8A, RIN2, DPP4, RNASE4, SEMA3C, RRBP1, SIRPA, PLAGL1, S100A8, SPRR1B, MEIS2, SPINK1, REG1A, CAPG, FOXF1, KRT6B

Gene set: LJP009 PC3 24H-ALW-II-38-3-0.37
